# BRD-A68739437_NPK76-II-72-1_HCC515_24_h_10_um

Organism: Homo sapiens
Source: Harmonizome dataset LINCS L1000 CMAP Signatures of Differentially Expressed Genes for Small Molecules
Set type: small molecule perturbation
Association: gene-small molecule associations by differential expression of gene following small molecule perturbation
Measurement: gene expression by L1000 assay

Increased expression (44):
- LSM5 (LSM5 homolog, U6 small nuclear RNA and mRNA degradation associated)
- LY6D (lymphocyte antigen 6 family member D)
- CLIC3 (CLIC family member 3)
- SPAG5 (sperm associated antigen 5)
- ARHGAP29 (Rho GTPase activating protein 29)
- DYNLRB1 (dynein light chain roadblock-type 1)
- HMGCS1 (3-hydroxy-3-methylglutaryl-CoA synthase 1)
- KIF20A (kinesin family member 20A)
- FSTL1 (follistatin like 1)
- IFI27 (interferon alpha inducible protein 27)
- MELK (maternal embryonic leucine zipper kinase)
- BZW2 (basic leucine zipper and W2 domains 2)
- NEBL (nebulette)
- TFPI (tissue factor pathway inhibitor)
- KIF14 (kinesin family member 14)
- H2BC12 (H2B clustered histone 12)
- AURKA (aurora kinase A)
- KLHDC10 (kelch domain containing 10)
- CHI3L2 (chitinase 3 like 2)
- PXMP2 (peroxisomal membrane protein 2)
- CNOT2 (CCR4-NOT transcription complex subunit 2)
- 1060P11.3
- PXDN (peroxidasin)
- SUMO3 (small ubiquitin like modifier 3)
- CRABP2 (cellular retinoic acid binding protein 2)
- YKT6 (YKT6 vesicular SNARE protein)
- RAC1 (Rac family small GTPase 1)
- TSC22D3 (TSC22 domain family member 3)
- C6orf62 (chromosome 6 open reading frame 62)
- GATM (glycine amidinotransferase)
- H2AC6 (H2A clustered histone 6)
- PDGFC (platelet derived growth factor C)
- UCHL1 (ubiquitin C-terminal hydrolase L1)
- ANXA6 (annexin A6)
- PSRC1 (proline and serine rich coiled-coil 1)
- H2BC5 (H2B clustered histone 5)
- NFATC3 (nuclear factor of activated T cells 3)
- KIF23 (kinesin family member 23)
- MSMO1 (methylsterol monooxygenase 1)
- TAL1 (TAL bHLH transcription factor 1, erythroid differentiation factor)
- CCDC92 (coiled-coil domain containing 92)
- PRKCB (protein kinase C beta)
- TAX1BP1 (Tax1 binding protein 1)
- TRA2A (transformer 2 alpha homolog)

Decreased expression (78):
ADM, AKAP1, AKR1C3, AMIGO2, APOBEC3G, BLNK, C3, CAMK2N1, CASP1, CCL20, CCL8, CD24, CD74, CEACAM6, CHST15, CLCA1, CMAHP, COL15A1, CXCL2, DACT1, DIPK1A, DNAJC12, EGFR, EPCAM, GALNT14,
GEM, GRWD1, HK2, HLA-DQA1, HNMT, HOXB2, HOXB6, HSPD1, IGFBP5, JAG1, JCHAIN, KIT, KYNU, LGALS3BP, LITAF, LOC100505650, LSP1, LTF, LUM, MSH6, MYC, OLFM4, PDGFRA, PDZRN3, PIGR,
PIK3R1, PLAC8, PLXNC1, PSMG1, PTCH1, PTPRK, RCN1, RGS2, RGS5, RRP12, S100A8, S100A9, S100P, SCD5, SELENOP, SERPINA1, SINHCAF, SLC2A3, SLCO4A1, SORBS2, SPINK1, TOX3, TRIM2, VCAN, VDAC1,
VDR, WNT5A, YWHAE
